Organism: Homo sapiens
Source: CM4AI KOLF21J CRISPRi Gene Perturbation Atlas, Harmonizome

Up-regulated genes (241):
ABCA9 ACACB ACSM6 ADAM20 ADCY2 ADGRE5 ADRB1 ADTRP AFP AGAP2 AIPL1 ALLC ALX1 AMPD3 ANGPT4 ANGPTL7 ANKRD53 AP1S2 APEH APELA APOBEC3A ARHGAP44 ARL3 ARMCX5 ASIC3
ATP2B3 ATP5MGL BARX2 BFSP1 BFSP2 BMP8A C13orf46 C6orf52 CA5A CARNS1 CASP4 CCDC163 CCN5 CD274 CDC27 CDK2 CEACAM21 CHPF CHRNB2 CLDN5 CLEC20A CNGA3 CORO6 CORT COX7A1
COXFA4L2 CPLX4 CRH CRIM1 CSAG3 CSRNP1 CXCR2 CXCR4 CYP26A1 DCAF4L2 DEFB134 DNAAF8 DNAJC27 DRP2 DSCAML1 DUSP18 EFCAB12 EHBP1L1 ENTPD8 ERFE ETHE1 F2RL2 F5 FAM221B FAT4
FBLL1 FBXO4 FGF2 FGF6 FGF9 FNDC8 FOXL1 FSHR GABRR2 GALR1 GARIN6 GBX2 GCNT3 GIP GK5 GUCY1A1 GUCY2F HEPH HIGD1B HIGD1C HK3 HORMAD1 HSPA14 ICAM2 IDI2
IGIP IHO1 IL5RA ITGA3 ITGBL1 KAZALD1 KCNA2 KCNJ3 KCNN4 KLF9 KLHL6 KLK3 KLK4 KLLN KRT19 KY LAMB4 LCN10 LDB2 LEKR1 LIF LKAAEAR1 LRRC43 MAD2L2 MAGT1
MAP1LC3C MAP3K7CL MATCAP2 MC1R MEP1A MRAP2 MRM1 MS4A12 MYH7 MYO18B MYO7B MYOCOS MYOZ2 NAV3 NLRC3 NLRP8 NMUR1 NRN1 NRXN3 NUMBL NXPE4 OR2J2 OR6J1 OR7D2 OTX1
PADI1 PALM2AKAP2 PASD1 PCDHA6 PCP4L1 PCSK2 PDE1C PHF21A PIH1D2 PITX3 PLAC1 PLET1 PNPLA1 POF1B POLR2E POM121L2 POU3F2 POU4F1 PRSS22 PRSS23 PRSS33 PTN PTPRC RAB11FIP2 RALYL
REELD1 RFESD RNASE1 RNASE6 RND2 RNF128 RNF227 RORC RPS6KA4 RRH RRN3 RSAD2 SCEL SDCCAG8 SEMA6D SERPINB8 SETD9 SGCA SH3D19 SHCBP1 SHOX SIAH3 SLC2A7 SLCO1A2 SLX1B
SMIM5 SMPD2 SPDYE9 SSBP3 STMND1 SUCLA2 SYNDIG1L SYNGR4 SYNPO TBC1D3L TCEA3 TECRL TENM3 TEX9 THSD8 TIGD6 TM7SF2 TMEM132D TMEM176A TMEM204 TMEM275 TMPRSS11A TMPRSS3 TMPRSS6 TNFAIP3
TNFRSF18 TNS4 TRPM2 TTC29 TTN TTR UPK3A VCX VMP1 ZACN ZBTB42 ZNF382 ZNF556 ZNF606 ZNF74 ZPBP

Silenced gene: EIF4ENIF1
